# linc1369 experiment 86

Organism: Mus musculus
Source: LncRNA2Target, expression changes after lncRNA knockdown or overexpression

Genes that go up (1):
- Nrarp (Notch-regulated ankyrin repeat protein)
